Organism: Homo sapiens
Source: Harmonizome dataset Tahoe Therapeutics Tahoe 100M Perturbation Atlas
Set type: drug perturbation
Association: gene-drug perturbation associations by differential expression of gene following drug perturbation
Measurement: gene expression by RNA-seq

Increased expression (55):
PDE10A, ACYP2, SERPINE1, FNDC3B, LRRFIP1, MT2A, MKLN1, AREG, ACTG1, FRMD4A, TRIO, TXNRD1, B2M, PGK1, MAGI2, FN1, IMMP2L, FHIT, NAV2, FNDC3A, ABL2, NDRG1, LDHA, PRELID2, ATXN1,
DST, BRIP1, GAPDH, SRPK2, KCNMA1, RPS6, SERPINE2, VMP1, DCBLD2, MYOF, PRRC2C, RBPJ, OGA, HSP90B1, TMSB10, ROBO1, ZFAND3, PTGS2, GOLGA4, RBM25, SMYD3, BPTF, SIPA1L3, DSCAM, COL19A1,
MON2, SPAG9, LMO7, PDE4D, ASPH

Decreased expression (66):
GPC6, TPT1, ERO1A, HDLBP, VIM, KMT2E, VCL, PTPRM, CDH13, ZNF292, PTMA, SBF2, ATP2B1, NKD1, PTPN12, HSP90AB1, MEF2A, EXT1, HSP90AA1, IER3, YWHAZ, ITGB1, MYO1E, CD55, APLP2,
NPAS2, PRKCA, UBE2D3, MAML3, PDLIM5, ASH1L, CTNNA1, EFNA5, PITPNC1, PABPC1, ROBO2, PUM2, TBC1D22A, HERC4, PARD3, RORA, CHD9, MAML2, EGFR, IGFBP5, RASA3, SEMA3A, SEC31A, ERRFI1, NHSL1,
GRIK1, PALM2AKAP2, SND1, FTL, PSD3, MED13L, NFAT5, SETD5, GBE1, KDM5B, NSMCE2, AGAP1, RPL26, RAD51B, IGFBP3, CALR

Gene list: Cabozantinib (S-malate)_NCI-H596
Cabozantinib (S-malate) perturbation in NCI-H596 cell line (Tahoe Therapeutics)
